CPC001 VCAP 24H-dcb-10.0
Homo sapiens, Enrichr library LINCS L1000 Chem Pert

Set type: genes differentially expressed after treatment with a drug or compound
Resource: https://clue.io/

Up-regulated or higher (13):
- ADGRB3 (adhesion G protein-coupled receptor B3)
- AKR1C1 (aldo-keto reductase family 1 member C1)
- APOC4 (apolipoprotein C4)
- ASH1L (ASH1 like histone lysine methyltransferase)
- ATF7IP (activating transcription factor 7 interacting protein)
- BABAM2 (BRISC and BRCA1 A complex member 2)
- BCAT1 (branched chain amino acid transaminase 1)
- BRCA2 (BRCA2 DNA repair associated)
- DHRS2 (dehydrogenase/reductase 2)
- DNAH3 (dynein axonemal heavy chain 3)
- DUSP1 (dual specificity phosphatase 1)
- GLP2R (glucagon like peptide 2 receptor)
- TIMELESS (timeless circadian regulator)

Down-regulated or lower (23):
COMMD8 ARHGAP19 ACAA2 COPS8 NOX4 CTNNAL1 NCR1 MSX1 MLEC IL6ST TBC1D1 DTX2 MPP3 KCNJ3 L1CAM MTCL1 PPP1R14B NR2E3 INTS9 CNOT7 GMFB COPS7B IFNW1
